Set: Notchless Ko Notchless-Apc 24H GSE144233 2
Species: Mus musculus
Database: Enrichr library RNAseq Automatic GEO Signatures Mouse
Study: GSE144233
Set type: genes differentially expressed between conditions of a GEO RNA-seq study

Up-regulated or higher (250):
5031439G07Rik, Abcc4, Abcc5, Adgrg6, Afap1l1, Aldh7a1, Alg9, Apex1, App, Arhgdig, Arhgef26, Arhgef28, Ascl2, Ass1, Avpi1, Axin2, B4galnt4, Bcas2, Bcl7a, Bmp7, Bspry, Btc, Ccdc3, Ccn1, Ccnjl,
Cd24a, Cd276, Cd320, Cd44, Cdc42ep1, Cdca7, Cep72, Chpf, Chtf8, Clic4, Clic6, Cnn3, Colgalt1, Csnk1e, Ctps1, Cyyr1, Ddx51, Dhx33, Dipk1b, Dmpk, Dmwd, Donson, Dtna, Dusp4, Dyrk3,
Efna4, Ehf, Eif3j1, Elp1, Enc1, Epha4, Ephb2, Ephb3, Epop, Esam, Ets2, Etv4, Etv5, Etv6, Evl, Ezh2, Fam222a, Fbxo21, Fermt1, Fgfr4, Fhdc1, Filip1l, Foxa3, Fzd2, Fzd7,
Gm14296, Gm14326, Gm16867, Gm3468, Gm4631, Gpld1, Hes6, Hmga2, Hmgn1, Hopx, Hs3st1, Hunk, Iffo2, Ifitm2, Igfbp4, Impdh1, Ints7, Irf2bp1, Itga2, Kcne3, Kcnq1, Khdrbs1, Klhl8, Knop1, Krt18,
Krt23, Lamc1, Lef1, Lgals1, Lgr4, Lgr5, Limch1, Lpar2, Lpo, Lrig1, Lrp8, Lysmd2, Maged1, Mcc, Mcm2, Mcm4, Mcm7, Mecom, Med22, Mettl13, Mex3d, Mmp15, Mpzl1, Mpzl3, Mri1,
Msi1, Msto1, Myadm, Mybbp1a, Mycl, Myef2, Naa12, Naa30, Nap1l1, Napepld, Nav1, Nedd4, Ninl, Nipal2, Nkd1, Nme4, Myc, Nsd2, Paics, Pbx1, Pcdh18, Pcdh8, Pcgf6, Pcyox1l, Phlda1,
Phldb2, Pik3r3, Pla2g12a, Pla2g5, Pogk, Polr1b, Pop4, Ppm1f, Prkci, Prmt2ip, Ptpro, Rbbp4, Rcc2, Rnf150, Rnf43, Ror2, Rpl15, Rplp0, Rps3a1, Rps6ka6, Rrp1b, Rrs1, Rtraf, Sap30, Scn4b,
Sdc1, Sema3c, Septin10, Sp5, Siglec15, Sigmar1, Sinhcaf, Slc12a2, Slc1a4, Slc29a2, Slc39a6, Slc39a8, Slc4a11, Slc75a1, Slc7a5, Slc7a6, Slco3a1, Slfn9, Smarcad1, Smarcc1, Smoc2, Smo, Soat1, Sorbs2, Sox4,
Sox9, Srgap2, Sypl1, Tcaf1, Tcf7, Tgfbr2, Tgif2, Thumpd1, Tiam1, Timeless, Tmed1, Tmeff1, Tmem131l, Tmem132a, Tmprss4, Tnfrsf12a, Tnfrsf19, Tns3, Tns4, Tpd52l1, Tpm4, Trib1, Trim27, Trim28, Trim32,
Trim35, Trim44, Tsen15, Tspan12, Tsr1, Ttll4, Tubb2b, Tubb6, Uck2, Usp31, Vangl2, Vgll4, Vwa2, Wdr35, Wwtr1, Xrcc5, Yap1, Zfhx3, Zfp503, Zfp518b, Zfp553, Zfp593, Zfp609, Zfp664, Znrf3

Down-regulated or lower (250):
Tep1, Bco2, Camk1d, Scnn1a, Pmm2, Ndufv3, Amph, Mfn2, Clec16a, Gucd1, Acy1, Sytl3, Ikbke, Syne3, Acp5, Hps5, Vstm5, Fam98c, Dmbt1, Pfkp, Mall, Rapgefl1, Ms4a12, Nek3, Svip,
Cpt2, Cdkn2b, Klc4, Osgin1, Leng9, Sh3tc1, Abcb6, Rrbp1, Rgs2, Coro2a, Pxmp4, Cd160, Ptpn6, Pik3c2b, Mtch2, Syna, RP23-9C19.1, Slc1a1, Tcea3, Bmp3, Pafah2, Alppl2, Cds1, Tob1, Slc28a3,
Nqo1, Itpka, Slc25a20, RP23-41B18.5, Neu3, Ankrd13a, Neurl3, Pccb, Bcl2l15, Mia3, Rxra, Tle4, Mical2, Ces1e, Nol4l, Acaa2, Nlrc3, Fer1l6, Acacb, Rbm47, Abr, Efnb1, Aldh6a1, Coro7, Pllp,
Rnf152, Ggt6, Aqp8, Fcgrt, Tbl1xr1, BC021614, N4bp2l1, Lrp1, Slc25a12, Atp6v0d1, Uaca, Pycard, Galnt6, Rnf167, Mpi, Zbtb7b, Dolpp1, Cnnm4, Mcoln2, Hectd3, Fndc3a, Dgka, Trim72, Ncoa1, Eno1b,
Ech1, Cyp4f40, E2f2, Sowaha, Nr5a2, Nr1h4, Mgat4a, Cracdl, Acer1, Adgrg7, Gm17131, Cd82, Cpt1a, Gpx1, Paqr7, Ces1g, Abat, Ano7, Fam20a, Adamts15, Gvin-ps5, Phgr1, Ethe1, Gcnt4, Lgals4,
Psme2, Aoc1, Aldh3a2, Kidins220, Arhgap32, Fbxo8, Zeb1, Rorc, Tspan15, A1cf, Hnf4g, Nqo2, Rflnb, Metrnl, Pde4c, Casp1, Lyn, Me1, Mgst1, Gna11, Itpk1, Nrap, Abhd18, Dhrs11, Lmbr1l,
Hadha, Abhd14b, Plcg2, Rps3a2, Emc9, Gbf1, Tmem86a, Capn9, Plin2, Heatr5a, Prkca, Ndrg2, Ms4a18, Dab1, Cyp2s1, Cep350, Rab4a, Fbxo9, Cdc42ep5, Sema6d, Pon3, Csrp2, Tepsin, Peli1, Sh3rf2,
Slc26a10, Mal2, Plekha2, Cish, Rb1, Inpp1, Lypd8, Plgrkt, Casp7, Hectd4, Stk17b, Grtp1, Ptk2b, Btnl4, A930018M24Rik, Atp7b, Lrrc75a, Abcc3, Ppara, Pde9a, Bltp1, Dhrs3, Hkdc1, Fcsk, Pag1,
Acadvl, Rab17, Wdfy1, Pfkfb4, BC024139, Arrb1, Atp6v0a2, Gmppa, Mgst3, Acot8, Gng2, Lrrfip2, Ppp1r14d, Fzd5, Igsf9, Papss1, Myo1d, Mgst2, Hepacam2, Lgals2, Ipmk, Sema4g, Pttg1ip, Ap1g2, Ccdc71l,
Golph3l, Tmc8, Zdhhc7, Ugt1a1, Bcas1, Myo7a, Ccr9, Prpsap1, Ksr1, Dppa5a, Gjb1, Pnp, C2cd5, Hint2, Eci1, Clec2d, Cipc, Etfb, Cd38, Hsd11b2, Abhd6, Rbp7, Pex11a, Afmid, Glod5
